# BC-65-QR83_0.01uM

Organism: Homo sapiens
Source: Harmonizome dataset NIBR DRUG-seq U2OS MoA Box Gene Expression Profiles
Set type: drug perturbation
Association: gene-drug perturbation associations by differential expression of gene following drug perturbation
Measurement: gene expression by RNA-seq

Dose=0.01uM, Pregnanolone, GABA(A) Receptor Modulators targeting GABRA1, GABRB2 (Novartis, 31402)

Increased expression (1):
MYL6

Link: https://pubchem.ncbi.nlm.nih.gov/compound/31402
